# methamphetamine 10836 mouse GSE30305 sample 2616

Organism: Mus musculus
Source: Enrichr library Drug Perturbations from GEO
Set type: genes differentially expressed after treatment with a drug or compound
Resource: http://www.ncbi.nlm.nih.gov/geo/

Up-regulated or higher (368):
Kctd12, Micu3, Atp10a, Hrh3, Nfkbia, Gpm6b, Dclk1, H3f5, Ube2j1, Lmbr1, Hes5, Snx7, A130001G05Rik, Snx1, Mhrt, Phf20, Rpl22l1, Akr1b7, Mt2, Noct, Fh1, Cetn2, Rassf3, Gtf2e2, Adam9,
Skil, Plin4, Stk32c, Or5p51, Krt15, Grik5, Fam13a, Vps4b, Hmgn2, Mlh1, Tomm70a, Spink8, Eif3c, Samd8, Idi1, Rwdd4a, Ly6c1, Atrnl1, Tjp1, Psmd6, Ch25h, Scn4b, Cfap20, Dbp, Tnfrsf25,
Psmd12, Tm9sf3, Plekha3, Npas4, Pdyn, Mas1, Hbb-bt, Cort, Depp1, Strip2, Cxcl1, Top2b, Pcdhb17, Hspa5, Hadhb, Dld, Ndufb4, Gopc, Or9g4, Gramd4, Nr1d2, Pin4, Rasl11b, Trrap, Coq2,
Tifab, Pgam2, Mrtfa, Ptges3, Kpnb1, Ptpra, Bmyc, Fam131a, Evl, Ubac1, Pcp4l1, Ywhaz, Popdc3, mt-Co2, Acadsb, Slc30a3, Ccng2, Chmp5, Glul, Mrgprh, Btbd10, Tsc1, Atp5f1e, St18, Nudcd2,
Cnih3, Klf2, Nrarp, Lct, Me1, Hba-a1, Klhl2, Nae1, Zkscan3, Enpp2, Sik2, Tppp, Crlf1, Dusp14, Sparc, Snorc, Higd1a, Gpx6, Sptssa, Asic4, Morf4l1b, Ghitm, Spcs2, Ctss, Pmch,
Rad21, Rps3a1, Sdhd, Crhbp, Gbp3, Lrrc56, Trim37, Shb, Ntrk2, Rasgef1a, Isca2, Dnaja2, Xdh, Ube2n, Calm2, Arg2, Lcn2, Ndufb9, Zfp1006, Eif2s3y, Emc7, Cox11, Otud6b, Orm2, S100b,
Kpna3, Eapp, Ptprh, Vwa7, Cacybp, R3hdm2, Dzank1, Dhx16, Rab34, Arnt2, Sult1a1, Ifrd2, Nampt, Slc12a5, Isg15, Gpr83, Egr4, Hif3a, Ttr, Idh2, Pgrmc1, Cdc123, Alas2, Rian, Zfp322a,
Rab26, Gpr88, Cct7, Eid1, Th, Rbp4, Cpeb2, Rsad2, Gpt2, Jcad, Eif4b, Rrp8, Ndufa5, Ccnd2, Septin7, Camkk1, P2ry12, Ddx3x, Hmox1, 0610009L18Rik, Agr2, Nfu1, Slc35d3, Mest, Arcn1,
Foxg1, Sgk1, Tmem170b, Id2, Myo3b, Kcne5, Slc3a2, Lin7c, Smpdl3b, Bhlhe40, Jak1, Snapc1, Rspry1, Necab1, Iqcc, Ptpn5, Penk, Lrrc4c, Olah, Atp5mk, Hnrnpd, Pcsk9, Hectd1, Pccb, Tbr1,
Fam107a, Eeig2, Spon1, Sec11c, Plcxd3, Tmem131l, Xlr4a, Kti12, Rsu1, Dixdc1, Sec14l2, Nlgn1, Pmpcb, Magohb, Mccc1, Pom121, Sarnp, Ppp1cc, Ces2f, Cirbp, Dio2, Tm4sf20, Mctp1, Aldh6a1, Plekhf1,
Hnrnpdl, Dnajb9, Tdg-ps2, Acaa1b, Psmc2, Irak3, Aldh1a1, Ctsg, Jag1, Cstad, Ints8, Jam3, Slc6a3, Smarca5, Scfd1, Nkiras1, Ndufb5, Tbc1d8, Klhl13, Utp15, Arf4, Srp72, Mxi1, Zfand6, Lamb1,
Hbb-bs, Per2, Vhl, Acer2, Npc2, Cldn2, Sparcl1, Nt5e, Rack1, Map2k1, Trim59, Pcna, Arc, mt-Nd4l, Ciart, Impa1, P2ry1, Pcmtd2, Usp18, Cox7a2, Kcna5, Selenop, Ndrg4, Prss12, Fig4,
Rnf115, Nono, Samtor, Atp5f1a, Ywhae, Mfsd2a, Hsp90aa1, Stmn1, Prmt8, Bcas2, Tbc1d19, Nudt3, Mat2a, Sertad4, Vapa, Ist1, Cyfip2, Taf9, Mrpl39, Zfp948, Tzmp1, Trmt6, Pla2g7, Las1l, Mrpl20,
Abcd3, Tanc1, Psmd14, Hexb, Prr7, Asb11, Arhgef39, Meis2, Ccl21a, Per1, Ano2, Jmjd1c, Mrps15, Il22ra1, Or1e26, CCL21C, Frmd4b, Or1o1, Ly6a, B4galt4, Pik3r4, Ythdc2, Tnmd, Vps26b, Tmem184c,
Paip2, Laptm4b, Pdf, Selenok, Ifit3, Dema1, Tuba1a, Efnb2, Nr1d1, Ydjc, Washc5, Dynlt3, Cox7b, Rem2, 4732423E21Rik, Smu1, Ceacam12, Plek

Down-regulated or lower (232):
2900060B14Rik, 4933402N03Rik, 4933411G06Rik, Grp, 9130024F11Rik, A330102I10Rik, Actb, Adamts2, Adcy8, Adgrl4, Aebp1, Agt, Aldh1a2, Aldh3a1, Amigo2, Amotl1, Anxa2, Arhgef19, Asgr1, Aspg, Avp, Avpr1a, AW551984, Begain, Bgn,
C1ql2, C2, C330006P03Rik, Ca12, Ca13, Cacng4, Calb2, Capsl, Catsperz, Cbln1, Ccdc184, Ccdc3, Ccl8, Ccn2, Cd74, Cd93, Cdkn1c, Cfap144, Chpf, Chst8, Cldn5, Clmp, Col5a1, Cpa1, Cpsf2,
Cryab, Csrp2, Cyp2c23, Dcn, Dct, Dgkk, Dlk1, Dlx6, Dok3, Ecel1, Edn1, Emp1, Emp2, Emp3, Nbl1, Erdr1x, Faap100, Fam180a, Fam81a, Fbln1, Ffar3, Fgf10, Fgfbp1, Fibcd1, Fkbp2,
Fmc1, Fmod, Fos, Foxq1, Frs3, Fxyd5, Gal, Galnt9, Gbx2, Gjb2, Gkn3, Glra2, Gm7609, Gng4, Gpc3, Gpr68, Gpx3, Gstm2, Ngb, H2-Aa, H2-Ab1, H2-Eb1, Hcrt, Hkdc1, Hspa8,
Hspb1, Htr1a, Htr5b, Ifi27l2a, Ifitm2, Igf2, Igfbp2, Igfbp5, Igsf1, Irs2, Irx6, Isl1, Islr2, Itih2, Itih3, Jun, Krt14, Krtap6-5, Lbhd2, Lhfpl2, Lrfn2, Lrrc38, Mapk11, Meaf6, Mgp,
Mmrn2, Mrgprf, mt-Nd5, mt-Nd6, Myl4, Ncald, Neat1, Neu2, Npffr1, Nr4a2, Nrn1, Nrp1, Ntn5, Ntng1, Nupr1, Ogn, Omd, Opalin, Opn1mw, Or5ae2, Or6k14, Otof, Otx2, Oxt, Pam16,
Panx2, Pcolce, Pcp4, Pdia4, Pip5k1b, Pltp, Pramel4, Prelp, Prkcd, Prkcg, Prl, Prr13, Prrt1, Ptgds, Ptgis, Ptprv, Pvalb, Ramp3, Ranbp3l, Rdh5, Resp18, Rims3, Cck, Rprm, Rsph3a,
Rxfp3, Rxrg, S100a11, S100a6, S100a8, Satb1, Serinc2, Serping1, Serpinh1, Sertm1, Spp1, Slc13a4, Slc17a6, Slc22a6, Slc25a18, Slc26a4, Slc47a1, Slc6a11, Slc6a12, Slc6a13, Slc8b1, Sncg, Sowahb, Sp140l2, Sphk1,
Spr, Stk32b, Sytl4, Tbc1d20, Tcap, Tceal3, Tcfl5, Tek, Tgfb2, Thbd, Timp1, Tmem178, Tmem200a, Tmem255a, Tmie, Tnnc1, Tpt1, Trhr, Trib3, Trpc7, Tshz3, Tsr3, Uaca, Unc5b, Vat1,
Vat1l, Wnt10a, Wnt4, Zbtb7c, Zcchc12, Zic1, Zic4

Study: GSE30305
